Organism: Mus musculus
Source: Enrichr library Gene Perturbations from GEO
Set type: genes differentially expressed after knockdown, knockout, mutation or overexpression of the named gene
Resource: http://www.ncbi.nlm.nih.gov/geo/

Up-regulated or higher (257):
1700006A11Rik 4930465K10Rik 4933416I08Rik 5730507C01Rik Acsm5 Adm Aff3 AI607873 Akr1b8 Akr1c18 Alox15 Alyreffm1 Alyreffm9 Ankrd34c Ankrd37 Apba2 Armcx6 Astn1 Bach2os BC061237 BC067074 Bcl11a Bcl6b Bnc2 Ca2
Ca3 Ca4 Ca9 Cachd1 Casp8 Casq1 Ccdc125 Ccdc87 Ccl26 Cd109 Cd96 Cdh9 Cdkn1c Chrna6 Clca1 Clec2i Cnn1 Coch Col14a1 Col8a1 Crabp2 Crmp1 Cryga Csf2rb Cyp2a22
Cyp2b10 Cyp2b23 D1Pas1 Dcx Ddit4l Defa25 Dll3 Dmrtb1 Dnmt3a Dnmt3b Dnmt3l Duxbl1 Efnb2 Egr1 Eif1ad15 Eif1ad6 Eif1ad7 Eno3 Fbxw4 Fkbp10 Flnc Flywch1 Fndc4 Foxh1 Fsip2
Fzd2 Fzd7 Gadd45g Gal Ganc Gatm Gm4871 Gnai2 Got1l1 Gpa33 Gpx8 Gtsf1 Hapln4 Hes3 Htr1b Icosl Id1 Id2 Ifitm3 Ifnl2 Il2ra Il2rg Ina Inha Inhba
Irgm1 Irs4 Jph1 Kbtbd6 Kcnd1 Kcnj3 Klk1b7-ps Krt33a Krt6b Ldoc1 Lef1 Leng9 Lrit2 Lrp2 Lrrc8c Macroh2a2 Mael Magea7-ps Med14 Meioc Mela Mip Mir218-1 Mir302d Ms4a6d
Mta1 Myh1 Nags Naprt Nat8f2 Ndufb11b Nes Neurod1 Nlrc4 Nlrp5 Nptx1 Nr3c2 Nr6a1 Nsmaf Oas2 Or10a3 Or10al2 Or10j3 Or11a4 Or11h23 Or11j4 Or13a25 Or14a260 Or14c46 Or14j2
Or1ad1 Or2y13 Or2y17 Or2y7 Or4x15 Or52e19b Or5b109 Or5v1b Or6b3 Or6c207 Or6k4 Or8b53 Or8g30 Or8j3c Or8s8 Or9i14 Or9m1b Pcdhb19 Pdpn Pdzk1 Pim2 Pla2g7 Plcg2 Plk2 Podxl
Pou3f1 Pramel19 Prkcb Prps2 Prtg Ptk7 Pxdn Radx Ramacl Rara Rcbtb2 Repin1 Ripply1 Rmp24 Rpl10l Rpl39l Rragd Rtn1 Rtn2 Rtn4rl1 Sall2 Sectm1a Sema6a Semp2l2b Serpine2
Sfrp2 Shroom4 Sirpd Slc25a54 Slc43a1 Smo Snord116 Sox11 Sox4 Sp140 Speer4a1 Spink10 Sprr2b Sprr2e Sprr2i Spta1 Sptb Srd5a1 Srpx2 Sulf1 Surf1 Surf2 Suv39h1 Syne2 Taf9b
Tas2r118 Tcfl5 Tdpoz7 Tek Tex101 Tmem150a Tmem98 Tnfrsf23 Trim36 Trim52 Trpm2 Tspan8 Ttn Ube2d1 Unc5b Ust Vmn1r233 Vmn1r236 Vmn1r26 Vmn2r6 Vmn2r9 Vrtn Wdr46 Wt1 Zcchc3
Zcwpw1 Zfp365 Zfy2 Zic2 Zic5 Zp3 Zscan4b

Down-regulated or lower (342):
Gm10670 Zfp804a Slc52a3 Or52u1 Kcnc2 Vmn2r15 Sptbn2 Ube2v2 Pdk4 Hcfc2 Plagl1 Slc13a5 Adgrg6 Or6c5 Eogt Mir297b Emc2 Zfp953 Hormad2 Zfy1 Ptpn4 Atrnl1 Smc2 Ifit3b Adgrd1
Or2d3 Slit2 Defb5 Chac1 Ube2a Hck Mbip Mras Nrp2 Lxn Pramel6 Adam3 Gm5709 Klhl28 Or7e166 Or56a4 Nlrp9b Vegfa Gm3020 Pgap6 Trpa1 Dsg1c Obox6 D3Ertd751e Acsl1
Acbd5 Vmn1r81 Klf4 Echs1 Gm14496 Chil3 Or5m3 Smc6 Tcl1b2 Atp8a1 Vmn1r126 Cops2 Zfp654 Zbtb1 Vmn1r86 Wdr45 Dek Kit Cpd Cpsf4l Or6c68 Calb2 Vmn2r96 Gjb3 Pramel7
Chpt1 Gm17449 Gm5176 Gss Map2 Or2j3 Or5v1 Atxn3 Dnajc6 Napsa Atp11c Stard8 Or4c106 Lrch2 Gal3st2c Olfr100 Crtac1 Padi2 Krt42 Pcsk6 Smad7 AB010352 Ca8 St8sia1 Gm10823
Klk1b11 Adgrf2 Cst9 Htra1 Spic Serpinb6c Fxyd4 Wsb1 Lnpep Tmbim1 Mir350 Rev3l Atp13a3 Prdm14 Or10ag54 Hsf3 Zc3hav1 Or4x13 Gjb5 Ly6a Tmem200c Nup62cl Sacm1l Ckb Vmn2r129 OLFR64
Pp2d1 Ankrd49 Rp2 Zyg11a Rpgr Csde1 E330027M22Rik AY512931 Or4a80 Ppnr Lrpap1 Or10a2 Taok1 Zbtb44 Cntrl Tbc1d13 Acaa2 Hesx1 Or8b46 Gm3264 Cep55 Or5w20 Or4k6 Zfyve16 Zfp345
Zfp944 Pals1 Sucla2 Oas1a Or10a3b Zfp386 Osgin2 Nuak1 Tex24 Khdc3 Rock2 Erbin Slc39a11 Zfp459 Ms4a6c Fancm Mettl25 Mitf Cetn3 Itpka Nid1 Slc15a1 Gm5941 Lin28a S100a10
Apol7a Lce3b Crebrf Mx2 Gmds Ly75 Zfp811 H2ac1 Crxos Gabbr1 Slco4c1 Mindy3 Echdc1 Zfp850 Trh Smpdl3b Grik3 Aox3 LOC100505155 Large1 Olfr908 Aqp3 Or9m2 Or8k24 Gm13629
Taar3 Zfp759 Jam2 Itga9 Slc30a2 Hmgb4 Gm9805 Sgo2a Rnf213 Rhox5 Esco2 Mme Mir675 Ifi208 Prkar2b Trak2 Zfp626 Ca5b Tmed5 Or7e170 Dcp2 Id4 Mir23b Porcn Klhdc7b
Prl7c1 Vmn2r1 Calcoco2 AU015836 Gm4884 Nanog Cyp4x1 Vmn2r18 Tmem41b Dkk3 Atp1b1 Gabarapl2 Sstr2 Igkv6-15 Kif18a Slc7a1 Ubxn11 Krt17 Ms4a5 AI503316 Kirrel1 AI429214 Rsbn1 Or4a72 Sfn
Atp11a Gm2897 Tet2 Kbtbd8 Malat1 Or52e3 Gm10778 Tfcp2l1 Pip4k2a Tfap2c Or10v9 Cfap36 Tbx3 Pigh Ptprz1 Wfdc2 Zfp442 Marchf7 Rnase9 Inhbb Or4f54 Macroh2a1 Lrrd1 Zfp36l1 Trim75
Zfp979 Tyw5 Zbtb10 Tuba3b Ckmt1 Cdc42ep3 Urgcp Tcl1 Strn3 Slc47a1 Sccpdh Slc6a15 Ica1 Zfp42 H19 Bclaf3 Casp8ap2 Dmxl1 Ooep Aldh1l1 Prr13 Lcp1 Gprc5d Mymx Or5d38
Lcn3 Calml4 Or4z4 Gm10409 Etnk2 Arhgap5 Tubb3 Nkain4 Lonrf1 Pdcd10 2410137M14Rik Igk-V1 Il1a Fbxo5 Fam81a Atf3 Ssxb3 Or7g35 Zfp595 Dner Zfyve9 Pola1 Gin1 Or1e29 Nfib
Or8h9 Enpp4 Trim23 Serpina6 Smc5 Kmt2c Mir7-1 Rbm47 Mir182 Or51a25 Atp2b4 Or8k22 Defb42 Washc4 Ddr2 Serpinb1a

Gene list: Lin28a KD mouse GSE37113 sample 1751
Study: GSE37113
